Organism: Homo sapiens
Source: CM4AI KOLF21J CRISPRi Gene Perturbation Atlas, Harmonizome

Up-regulated genes (227):
AADACL3, ACKR3, ACTR1A, ADAMTSL5, AHSG, ALDH3A1, ANXA13, ANXA8, AOC1, APBB1IP, APLNR, ARHGAP20, ARHGAP45, ART1, ASB9, ASIC4, ATP2B3, ATRX, B3GNT8, BDKRB2, BPIFC, BRWD1, C10orf67, C1orf162, C2orf78,
C3AR1, C6orf136, CABP4, CALHM4, CAPN12, CCL5, CD58, CDCP2, CDIP1, CDV3, CELA3B, CEP295NL, CFC1, CHAD, CLEC14A, CMTM5, CNOT11, COL6A1, COL7A1, CPXM1, CRTAM, CRYGA, CSF1R, CST6, CTDNEP1,
CUZD1, DEFB135, DMRTC1B, DNAAF1, DNAAF6, DNAJB7, DRAM2, DRD5, EBLN1, EDDM3B, EFCC1, EFTUD2, EGLN1, EGR3, ELAVL4, EOMES, EVPL, EVPLL, FAM186A, FAM81B, FAM90A24, FCAR, FGF4, FMO1, GALR2,
GJC2, GLT1D1, GOLGA8S, GPC4, GPR101, GPR142, GPR153, GPR83, GPX8, GRIN3A, GSTA1, GUCY2D, H2AC1, H2BC1, HAMP, HAVCR1, HBB, HBM, HES3, HEY1, HMX3, HSD3B2, IFNK, IL10RA, IL13,
IL37, IRF2BP1, ISL2, ITGBL1, KCNA5, KCNH3, KCNT1, KCTD4, KIF4B, LAMB3, LAMP3, LCT, LILRB3, LOC124906892, LPO, LRRC25, LRRC31, LRRC55, LRRC61, LY6G6D, MAGED4, MAPDA, MAPK11, MGAT4D, MLNR,
MMEL1, MORN5, MOV10L1, MRC1, MRPS26, MYH6, NAA11, NCBP2AS2, NFKBIE, NLRC3, NOTUM, NSMAF, NUP50, OR2J2, OR2L2, OR52A5, OSGIN1, OTUD6A, PARVG, PCDHGA2, PCDHGA9, PDE4C, PDIA2, PDZRN4, PEAK3,
PFN4, PGAM4, PKD2L1, PLIN4, PLVAP, PPM1B, PRB4, PRDM7, PROP1, PRR23A, PRRT1, PSORS1C1, PTCRA, RAB32, RACGAP1, RASAL3, RCN3, REG1A, ROS1, RTP4, SAA4, SAMD11, SAMD7, SDSL, SELENOF,
SEPTIN12, SERPINB1, SERPINC1, SH3KBP1, SIGLEC9, SLC22A10, SLC22A13, SLITRK1, SLMAP, SLX1B, SMAD4, SMCO1, SMIM10, SMIM10L1, SMIM14, SMIM17, SPAAR, SPATA31C2, SPMIP11, SPRR2F, SRGN, STARD3NL, STRA8, SURF6, SUSD5,
TBC1D26, TBX20, TEX38, TLE7, TLR8, TNFAIP3, TNFRSF19, TSPAN19, TSPAN32, TXNDC17, TYR, UBXN10, UGT1A7, UNC13C, VEGFD, WFDC10A, WFDC11, WSCD2, XCR1, ZFP57, ZNF280D, ZNF436, ZNF492, ZNF541, ZNF705D,
ZNF775, ZNF821

Silenced gene: MALSU1
